Organism: Homo sapiens
Source: KnockTF
Method: differential expression after knockdown or knockout of a transcription factor or cofactor; direction is not given

Most changed genes, in the source's order (500):
NINL, TRIM34, MRO, RSPH10B2, ALDH3A2, FZD3, IYD, DUOX2, ATP1A2, TDRD12, MIA, DSC3, ADAMTS16, ABCC6, PSD3, WDFY4, PDGFRB, NPY1R, PARD6G, CEACAM1, APOC2, AIFM3, RHBDL2, GATA6, FRMD1,
COL5A1, GPR155, KCNK7, EFCAB5, ELAVL3, CNTNAP4, LRFN3, ABCA4, PAPPA2, CD4, ALPL, FMN1, GCNT1, ULK2, CR2, HEY2, WNK3, GABRG2, DOCK10, BICDL1, DYDC2, ANKRD20A3P, LTF, CSF1R, MFNG,
SLC6A12, POPDC1, MEI1, TPPP, ENPP1, ASB12, CXCL10, STRC, NRXN3, TMIE, NRP1, PRSS1, CAMK1D, TRO, GARIN1B, RPH3A, TRIM22, GHR, CCNJL, NKD1, MARVELD2, ZNF793, LOC284344, IL7R, CD36,
SLCO3A1, CGN, TMEM59L, SERPINB5, CHN2, CACNA1A, NPB, LAMA4, OSCP1, PDZD7, ARSL, TRIM55, MGAT4A, NAPSB, OMP, KIAA1755, SH2D4B, GEM, ZNF382, ECHDC2, TNC, KCNA7, VASH2, CXADR, CFAP65,
CARMIL3, PALM2AKAP2, TG, FOLR2, RRAD, L1CAM, HSH2D, MYO1A, PRAM1, POLR2J2, SLC1A7, OR1L8, KLHL10, ATXN1, ABCC9, FBN3, PLLP, SGCE, RAB34, LDB2, LY96, SLC14A1, FGFR1, PLA2G2C, SLC13A5,
ACTN2, SLC6A16, GRIA2, UNC80, PLCXD2, CRIPTO, PLCD4, FGL1, MAN1C1, SLC39A12, KIF17, JAZF1, XAGE1B, CELF6, LTBP2, FMN2, CNIH3, ROS1, MOGAT3, DNAI1, XG, HMGA2, ZNF439, CNTNAP2, PIWIL3,
ZDBF2, DPY19L2, PGPEP1L, GNAZ, LAMC1, C1orf21, GUCY2D, RASL10B, ITIH4, GNA15, TWIST1, ANK2, LRRC36, FAM86B2, ARHGEF26, MASP1, EYA4, TBC1D16, SCNN1A, POPDC2, CAMK2B, CD274, SYNE1, NKX3-1, RPA4,
DCN, AKT3, LRRC70, ZNG1F, H4C2, PDZK1, MAP4K1, ATP10D, TTC21A, MAT1A, MSI1, DUOX1, ETNK2, OR13A1, SP140, TMC4, TCEA3, PLEK, PSD2, ZNF568, OR2L2, DPY19L2P3, DACH1, MAPK10, VMO1,
MAGEA2B, BOLL, DNAJB13, DGKG, PLCB4, BARX1, OR1F1, MYBPHL, TNS4, ADCY4, DUSP6, C8orf74, CALML6, RPLP0P2, ST6GALNAC3, GPR83, FMOD, PAK6, MLC1, BCHE, SYT15, SCARNA2, OLAH, ZNF560, CTNNA2,
IL12RB1, ZNF516, CUBN, ANKK1, MSC, NPHS1, TMPRSS5, DLK2, PPIL6, CRLF1, COBL, KHDRBS3, MAP3K15, IL34, A2ML1, ABCC13, EGR1, AMN, FCGR1BP, GALNT3, CMKLR1, RRH, PDIA2, PHYHD1, NDST4,
ZNF827, PFKFB1, SLC22A1, KRT79, PCDHGB4, FRMD3, ARL11, VRTN, LRGUK, ZG16B, ANGPTL4, CCDC146, EXTL1, ITGAM, MYO1H, CDHR1, DNM3, CTHRC1, ARAP2, RAPGEF4, PCDHB3, LARGE1, RIMBP3C, C10orf95, ALG1L2,
CLEC18A, TFPI2, TMTC1, TLR1, FAS, NRCAM, TPO, ADAMTS9, GPR183, IL17D, EML6, BRSK2, SCN5A, CLCN4, NOTCH3, CATSPER3, CREB3L3, VASH1, KCNK6, ACOT2, XPNPEP2, NACAD, FSIP1, JAM2, TIMP4,
COL24A1, KCTD12, UBL4B, ZNF667, LOC645434, SERPING1, RFTN1, SCARA5, SPSB1, ASCL2, GJC3, PLB1, HTR7P1, MYO15A, CDKL5, MTUS1, RASGEF1B, ZNF880, KLF2, PKD1L2, RTKN2, OVGP1, PLSCR4, MYO5A, SPINK1,
ATP1B4, MCF2, SPATA13, FAM78B, PRR9, TRIM2, FER1L4, RNASE10, KCNS3, HSD17B3, FGF7P6, ADAP1, THAP10, SLC23A1, VIPR1, GLRA3, SLC25A48, KIF1A, STAP1, PLEKHA6, ITIH3, RASL10A, CYTIP, XAGE5, CD14,
ZNF385D, SRCIN1, ACTA2, MSH4, ENG, PPL, EPHB2, RHBDL3, CACNG8, PROK1, GJA1, LRIT3, KHDC1L, H3C7, LIPC, CGB2, LOXL1, TCEAL7, TEX12, FCGR3B, ZNF676, PABPN1L, ATP2C2, GGT5, MAGEA11,
IGDCC4, DIAPH2, RASSF8, TMEM40, CRISPLD2, NR3C2, ULK4, ATP4A, ETV7, GLRX, DBIL5P, MVP, SLC4A3, TEX13B, N4BP2L1, UACA, NLRP11, AIM2, HVCN1, CEND1, SSC5D, SLC60A1, AOC3, MMP25, EPO,
GARIN5A, ASZ1, SYNPO2, AHNAK2, CCDC148, TNNI3K, PRKD1, RGMB, SH2D1B, PPFIBP1, MCC, C1S, IFIT1, CLU, ITGB7, IGF2, IRGM, CDC42EP2, PDLIM2, TRIM74, ABHD1, ARMC9, MYBPC2, RUNDC3B, CPNE5,
PARVG, ADAM21, ROPN1L, RAD9B, ABCA9, CD300A, FUT3, ZNF763, TAS2R46, PCDHGB6, MMP1, SP5, OSCAR, C1QTNF6, AMT, SDS, AKAP13, MTMR11, IL32, CNTNAP3, STOX1, PARP15, TIMP3, TDRD6, KLHDC1,
CILP2, TNFRSF25, IFI6, HOXD8, MANEAL, LIM2, ARHGEF17, TIAM1, LRRN3, B3GNT3, PCDHGA1, WWTR1, SLC26A7, DYNC1I1, TRIM36, OTOP2, COL25A1, ASGR1, WFS1, ARHGAP23, ZNF578, KLF7, TCF24, CD70, USP13,
RASGRF1, DTX4, PRDM16, CHODL, CXCL1, F2RL2, BEND2, HMX2, NKD2, MYT1, TAS2R19, OR2A20P, KIRREL2, SPATA21, NRN1L, ACOT11, TPH2, FRMPD2, GRAMD1B, HSD17B14, ALDH1L1, CDON, DDO, CFB, PTPRU

Perturbed factor: EIF2AK2 (DataSet_04_008)
